Set: UNC1215
Species: Homo sapiens
Database: Enrichr library Proteomics Drug Atlas 2023
Set type: proteins whose abundance changes after treatment with a compound
Resource: https://www.nature.com/articles/s41587-022-01539-0

Up-regulated or higher (147):
HIPK1, ASPHD2, SCARB1, CALCOCO2, GALNS, RLIM, FEM1A, NCOA4, LAMTOR4, NAP1L1, GREB1, MPZL2, GID8, CYBRD1, LTN1, SFXN5, CTNND2, GPSM2, SP100, TMEM106C, MAP1LC3B2, TRIM65, SPOPL, CCDC150, PROS1,
FTH1, PDRG1, GREB1L, FAM204A, ASF1B, DPYD, POT1, MRFAP1, LRRC45, YIPF1, SOX4, MYO15A, CCAR2, KPNA2, UBL5, RNF149, CTSH, JMJD4, IL27RA, RILPL2, ZCCHC24, TRAPPC1, NABP1, UBE2S, CCNI,
SEMG2, PLK1, SDCBP, KIAA0513, IFITM3, HIF1A, ZNF557, BHLHE40, H3C1, PHF19, SPAG5, HPCAL4, RHOA, SYN1, HSPB1, SERF2, TSLIG1, PIMREG, NES, CSRP2, ZNF776, BMPR1B, IL10RB, SUSD1, C2CD4C,
MYH15, RND3, SYDE1, TSPYL2, ARSB, ENKD1, ZCCHC2, PREX1, CCNF, CD63, RXRG, PKP4, GLRX, PTTG1IP, CST6, MAP2, DCLRE1B, ZNF160, TPM2, SRRD, REST, TM7SF3, GATD1, ARHGEF39, H1-5,
RPL34, RNF13, TSPAN3, LRP4, RWDD4, ACTBL2, ISCA2, SLC38A2, CSGALNACT2, TTYH2, GJC1, SLC25A38, TEN1, FBXO41, PITX1, ZNF280B, DEPDC1, HECW2, HSPA1L, VGLL4, SYTL2, SEC14L1, RNF167, GLI4, HPSE,
ZNF362, RETREG1, WNT10B, SF3B5, ZNF28, TSR2, NPHP1, MYZAP, PFDN1, ALG3, SUPT7L, SLC39A8, PPP2R2B, POLR2L, ANKRD10, NDFIP2, MIER2, ENPP4, TTYH3, STEAP1, TAF9B, REX1BD

Down-regulated or lower (146):
DENND3 MOCS2 LRRK1 TLE1 SYNPO IGFBP3 SLC41A2 PLEKHA3 ABCD4 PAH ZNF805 SKIL XRCC5 CALB2 FGA SEC61A1 RGN GATC NUCB1 SLC38A7 PHETA1 FBXL20 MCFD2 IFT57 HDAC5
FGF19 TMC4 YPEL5 PMF1 BMERB1 HSD11B2 SLC39A3 RPL36A ITGA6 ZMYM5 CCS ZKSCAN2 CPN1 FN1 LMO4 HEMK2 PRG4 RTN1 H1-0 VGF TPM4 PEMT PCBD2 LRP1 DNAJB9
ZNF484 THBS1 SLC67A1 PRMT6 NR4A2 DALRD3 SELENOK SCPEP1 SKP1 SEPHS2 BCL2L12 TOM1 ELFN1 PCBD1 HEXD ABLIM2 NDUFA11 FBXW8 TUFT1 CERS4 FUCA1 DOHH ARHGEF10L DEPTOR LARP6
LRP11 HBA1 GALT TPGS2 ARHGAP23 ABCA7 CYB5A SHANK3 INHBA DCTN2 MYL6 THBS2 IL13RA1 NFIB SP140 SIX5 RGPD2 RUBCN SLC39A7 ZNF827 ZBTB38 NMNAT3 ABHD3 LRRC20 CYP4V2
AASDH EHD3 EMP3 SLC37A1 ABHD2 EXT1 FAM241B C1QTNF3 POLR2M COQ4 ZNRF1 ZNF14 FAM120C MCOLN3 LAPTM4A PLEKHA4 INPP5E VWA3B VMA22 PLEC RPLP1 CALM2 PEX19 ANKRD26 DENND4B
PRR36 FGB CCNE1 MRPL20 ZC3H6 EIF1AX XIRP1 FGFR4 NAAA ALPK3 RABAC1 TNKS2 CCDC91 F13A1 RNF4 SGSM1 NCKAP5L CD320 CLTA ALK DCHS2
